Organism: Homo sapiens
Source: Harmonizome dataset LINCS L1000 CMAP Signatures of Differentially Expressed Genes for Small Molecules
Set type: small molecule perturbation
Association: gene-small molecule associations by differential expression of gene following small molecule perturbation
Measurement: gene expression by L1000 assay

Increased expression (112):
- SHMT2 (serine hydroxymethyltransferase 2)
- MMP10 (matrix metallopeptidase 10)
- ZKSCAN1 (zinc finger with KRAB and SCAN domains 1)
- SLC3A2 (solute carrier family 3 member 2)
- VWF (von Willebrand factor)
- DDIT4 (DNA damage inducible transcript 4)
- FOXO3 (forkhead box O3)
- MARS1 (methionyl-tRNA synthetase 1)
- CBS (cystathionine beta-synthase)
- MAP4K4 (mitogen-activated protein kinase kinase kinase kinase 4)
- IRS2 (insulin receptor substrate 2)
- DUSP1 (dual specificity phosphatase 1)
- FN1 (fibronectin 1)
- TFAP2A (transcription factor AP-2 alpha)
- CXCL10 (C-X-C motif chemokine ligand 10)
- H1-0 (H1.0 linker histone)
- CTH (cystathionine gamma-lyase)
- SAT1 (spermidine/spermine N1-acetyltransferase 1)
- CHAC1 (ChaC glutathione specific gamma-glutamylcyclotransferase 1)
- PRKAR2B (protein kinase cAMP-dependent type II regulatory subunit beta)
- SH3BP4 (SH3 domain binding protein 4)
- FBP1 (fructose-bisphosphatase 1)
- KLHL24 (kelch like family member 24)
- CTDSP2 (CTD small phosphatase 2)
- CHIC2 (cysteine rich hydrophobic domain 2)
- SIX2 (SIX homeobox 2)
- PCK2 (phosphoenolpyruvate carboxykinase 2, mitochondrial)
- LDLR (low density lipoprotein receptor)
- MYO6 (myosin VI)
- KRT5 (keratin 5)
- A2M (alpha-2-macroglobulin)
- CD93 (CD93 molecule)
- CD14 (CD14 molecule)
- JMJD1C (jumonji domain containing 1C)
- SCGB2A2 (secretoglobin family 2A member 2)
- LYZ (lysozyme)
- AARS1 (alanyl-tRNA synthetase 1)
- CEACAM5 (CEA cell adhesion molecule 5)
- TRIM2 (tripartite motif containing 2)
- IRF9 (interferon regulatory factor 9)
- CDK19 (cyclin dependent kinase 19)
- TRD (T cell receptor delta locus)
- ARHGEF2 (Rho/Rac guanine nucleotide exchange factor 2)
- AUTS2 (activator of transcription and developmental regulator AUTS2)
- ASNS (asparagine synthetase (glutamine-hydrolyzing))
- DDIT3 (DNA damage inducible transcript 3)
- CSTA (cystatin A)
- MCTP1 (multiple C2 and transmembrane domain containing 1)
- KYNU (kynureninase)
- GADD45B (growth arrest and DNA damage inducible beta)
- CEACAM6 (CEA cell adhesion molecule 6)
- GRB10 (growth factor receptor bound protein 10)
- EIF4EBP1 (eukaryotic translation initiation factor 4E binding protein 1)
- PECAM1 (platelet and endothelial cell adhesion molecule 1)
- 1060P11.3
- ALDH2 (aldehyde dehydrogenase 2 family member)
- MAGI2 (membrane associated guanylate kinase, WW and PDZ domain containing 2)
- HBB (hemoglobin subunit beta)
- SLC38A1 (solute carrier family 38 member 1)
- SPEN (spen family transcriptional repressor)
- EIF5A (eukaryotic translation initiation factor 5A)
- SCNN1A (sodium channel epithelial 1 subunit alpha)
- SLC38A2 (solute carrier family 38 member 2)
- LIMCH1 (LIM and calponin homology domains 1)
- GFPT1 (glutamine--fructose-6-phosphate transaminase 1)
- SOX11 (SRY-box transcription factor 11)
- SRGN (serglycin)
- PTN (pleiotrophin)
- TMSB15A (thymosin beta 15A)
- ARHGAP29 (Rho GTPase activating protein 29)
- ADGRF5 (adhesion G protein-coupled receptor F5)
- COL9A3 (collagen type IX alpha 3 chain)
- MYO5C (myosin VC)
- DEPP1 (DEPP autophagy regulator 1)
- HERPUD1 (homocysteine inducible ER protein with ubiquitin like domain 1)
- SPARCL1 (SPARC like 1)
- CEBPG (CCAAT enhancer binding protein gamma)
- FUT1 (fucosyltransferase 1 (H blood group))
- HSPA6 (heat shock protein family A (Hsp70) member 6)
- KRT15 (keratin 15)
- EFNA1 (ephrin A1)
- GNLY (granulysin)
- CCL4 (C-C motif chemokine ligand 4)
- VEGFA (vascular endothelial growth factor A)
- PRUNE2 (prune homolog 2 with BCH domain)
- COL4A1 (collagen type IV alpha 1 chain)
- INHBE (inhibin subunit beta E)
- ALDH1A2 (aldehyde dehydrogenase 1 family member A2)
- HBP1 (HMG-box transcription factor 1)
- IFI27 (interferon alpha inducible protein 27)
- SLC7A11 (solute carrier family 7 member 11)
- SCGB1D2 (secretoglobin family 1D member 2)
- PTPRE (protein tyrosine phosphatase receptor type E)
- CD9 (CD9 molecule)
- MTSS1 (MTSS I-BAR domain containing 1)
- TRDV3 (T cell receptor delta variable 3)
- ARG2 (arginase 2)
- TYROBP (transmembrane immune signaling adaptor TYROBP)
- AZGP1 (alpha-2-glycoprotein 1, zinc-binding)
- PAPSS2 (3'-phosphoadenosine 5'-phosphosulfate synthase 2)
- IGFBP7 (insulin like growth factor binding protein 7)
- MT1E (metallothionein 1E)
- DOCK4 (dedicator of cytokinesis 4)
- RGS5 (regulator of G protein signaling 5)
- CD163 (CD163 molecule)
- MAFF (MAF bZIP transcription factor F)
- CLEC2B (C-type lectin domain family 2 member B)
- FCER1G (Fc epsilon receptor Ig)
- IER3 (immediate early response 3)
- AKAP9 (A-kinase anchoring protein 9)
- BCL6 (BCL6 transcription repressor)
- NUPR1 (nuclear protein 1, transcriptional regulator)

Decreased expression (58):
- ADD3 (adducin 3)
- ANXA4 (annexin A4)
- ANXA6 (annexin A6)
- ASPA (aspartoacylase)
- ATP5MG (ATP synthase membrane subunit g)
- CAPN3 (calpain 3)
- CD44 (CD44 molecule (IN blood group))
- CDC25A (cell division cycle 25A)
- CDKN3 (cyclin dependent kinase inhibitor 3)
- CHL1 (cell adhesion molecule L1 like)
- CLIC4 (CLIC family member 4)
- CNIH1 (cornichon family member 1)
- CRELD2 (CRELD disulfide isomerase 2)
- CXCL12 (C-X-C motif chemokine ligand 12)
- CXCL14 (C-X-C motif chemokine ligand 14)
- DEPTOR (DEP domain containing MTOR interacting protein)
- EAF2 (ELL associated factor 2)
- ELP5 (elongator acetyltransferase complex subunit 5)
- EPHA3 (EPH receptor A3)
- FABP5 (fatty acid binding protein 5)
- FGFR3 (fibroblast growth factor receptor 3)
- GGCT (gamma-glutamylcyclotransferase)
- GREM1 (gremlin 1, DAN family BMP antagonist)
- GRWD1 (glutamate rich WD repeat containing 1)
- HAVCR1 (hepatitis A virus cellular receptor 1)
- HDDC2 (HD domain containing 2)
- HMGCS2 (3-hydroxy-3-methylglutaryl-CoA synthase 2)
- ID1 (inhibitor of DNA binding 1)
- ID3 (inhibitor of DNA binding 3)
- LGALS3BP (galectin 3 binding protein)
- LYPLA1 (lysophospholipase 1)
- MAP7 (microtubule associated protein 7)
- MARCKSL1 (MARCKS like 1)
- MAT2A (methionine adenosyltransferase 2A)
- NME4 (NME/NM23 nucleoside diphosphate kinase 4)
- NQO1 (NAD(P)H quinone dehydrogenase 1)
- PAM (peptidylglycine alpha-amidating monooxygenase)
- PDCD2 (programmed cell death 2)
- PLSCR3 (phospholipid scramblase 3)
- PRSS23 (serine protease 23)
- QPRT (quinolinate phosphoribosyltransferase)
- RBPMS (RNA binding protein, mRNA processing factor)
- RPL31 (ribosomal protein L31)
- RPS17 (ribosomal protein S17)
- RRS1 (regulator of ribosome synthesis 1)
- SKP2 (S-phase kinase associated protein 2)
- SLC26A2 (solute carrier family 26 member 2)
- SLC75A1 (solute carrier family 75 member 1)
- SRSF7 (serine and arginine rich splicing factor 7)
- TENT5A (terminal nucleotidyltransferase 5A)
- TESC (tescalcin)
- TIMM9 (translocase of inner mitochondrial membrane 9)
- TIMP3 (TIMP metallopeptidase inhibitor 3)
- TOX (thymocyte selection associated high mobility group box)
- TPSAB1 (tryptase alpha/beta 1)
- TPSB2 (tryptase beta 2)
- U2SURP (U2 snRNP associated SURP domain containing)
- UXS1 (UDP-glucuronate decarboxylase 1)

Set: BRD-K28296557_Akt inhibitor IV_AGS_6.0_h_10.0_um
